Organism: Rattus norvegicus
Source: Enrichr library DrugMatrix
Set type: genes differentially expressed in rat or human cells and tissues after a compound
Resource: https://ntp.niehs.nih.gov/drugmatrix/

Up-regulated or higher (338):
Aadat, Acaa1b, Acaa2, Acadl, Acadm, Acadvl, Acat1, Acox1, Acsl1, Acsl3, Acsl4, Acta2, Adh1c, Adh7, Adi1, Adora3, Adtrp, Auh, Ahcy, Aifm1, Aig1, Ak2, Akr7a3, Alas1, Aldh3a2,
Aldh6a1, Amacr, Ankrd13c, Anpep, Ap2m1, Apoe, Arf5, Arl8b, As3mt, Asgr1, Tat, Atf3, Atosa, Atp1b1, Atp5f1a, Atp5mf, Atp5pb, Atp5po, Bag3, Bcap31, Bckdhb, Bkgd, Bsg, Btg2, C13h1orf115,
C1qa, C1qbp, C4bpa, Calm2, Canx, Cd14, Cdc42ep4, Cdc50a, Cdh1, Cdkn1a, Cdo1, Cdv3l1, Cebpa, Cept1, Ces1c, CES5, Cfl1, Chka, Chpt1, Chrnb3, Cidea, Cldn3, Clpx, Cltc, Cmbl,
Cops9, Cox5a, Cp, Cpq, Cpt1a, Cpt2, Cr1l, Crat, Creg1, Crot, Cth, Ctsc, Ctsl, Cyb5a, Cycs, Cyp17a1, Cyp2c11, Cyp2c22, Cyp2j3, Cyp3a18, Cyp3a23-3a1, Cyp3a9, Cyp51, Decr1, Dennd5a,
Uox, Dpyd, Dstn, Ebpl, Ece1, Eci3, Egfr, Ehhadh, Eif3h, Eif4ebp1, Eif5, Emc3, Enc1, Enpp3, Ephx1, Ephx2, Fabp1, Fabp7, Fgb, Fh, Fmo3, Gadd45a, Gck, Gckr, Gclc,
Gclm, Gfer, Gjb1, Gk, Glod5, Gls2, Gnmt, Gpm6a, Grpel1, Gsta2, Gstm1, Gsta3, Gstt3, Hacl1, Hadh, Hadhb, Herpud1, Hhex, Hmga2, Hmgcr, Hmgcs1, Hmgn1, Hprt1, Hsd17b10, Hsd17b12, Hspb8,
Hspe1, Ifrd1, Il1rap, Il6r, Inmt, Insig2, Jun, Kctd6, Kdelr2, Klf6, Klf9, Kmo, Kynu, Lcat, Ldha, Ldhal1, Lipc, LOC120102456, LOC685548, Lrpprc, Luc7l2, Macrod1, Mapk6, Mat1a, Mbl1,
Me1, Mecr, Mfsd2a, Mlycd, Mrpl18, Mrps30, Mrps35, Mtarc2, Ndel1, Ndufa3, Ndufa5, Ndufb7, Ndufv2, Nedd8, Nipsnap1, Nlgn2, Nme1, Nme2, Nnt, Npm1, Nqo1, Nr0b2, Nr1h4, Nrbp2, Nudt4,
Nudt7, Nupr1, Oas1k, Orm1, Otc, Pabir1, Parp16, Pbld1, Pcbp1, Pck1, Pdcd2, Pdia3, Pdk2, Pdk4, Pdlim1, Per1, Perp, Pex11a, Pgam1, Pgap6, Pgcka1, Pgk1, Pgrmc1, Pgrmc2, Pigu,
Pnpla2, Pnrc1, Pnrc2, Popdc2, Ppcs, Ppif, Ppm1b, Ppp1cc, Ppp1r3c, Ppp2ca, Prdx1, Prodh1, Psma1, Psma2, Psma4, Psma6, Psmb2, Psmc1, Psmc5, Psme1, Pttg1ip, Rack1, Rapgef5, Rbm39, Rdh16,
Rdh7, Reep6, Retreg1, Retsat, RGD1564906, Rheb, Rnase4, Rnf139, Rnf8, Rpl10, Rpl32, Rpl39, Rpl6, Rps20, Rps3a, Rps8, Rpsa, Sar1b, Sdc2, Sds, Sec11a, Shfl, Slc16a1, Slc22a7, Slc25a20,
Slc25a3, Slc27a2, Slc2a2, Slc37a4, Slc38a2, Slc3a2, Smad5, Snrpb, Snrpel1, Sod1, Spp2, Srsf11, Srsf5, Ssr3, Stard10, Stip1, Stradb, Sub1, Suclg1, Sult1a1, Sult1b1, SULT1C1, Sult1e1, Sumo3, Tgoln2,
Timm23, Timm8a1, Tle5, Tmbim6, Tmem14c, Tmem150a, Tmem205, Tmem97, Tmt1a, Tnfrsf12a, Tnfsf12, Tob2, Tpt1, Trak2, Tram1, Tsc22d1, Tsc22d3, Tsku, Ttn, Txnip, Ube2b, Ube2g2, Ubqln1, Ugdh, UGT1A6,
Ugt2b15, Unc50, Uqcrc2, Vdac2, Vdac3, Vmp1, Vnn1, Vps29, Wbp1l, Zfp189, Zfp354a, Zfp36l1

Down-regulated or lower (262):
A2m, Aadac, Abcc2, Abcc6, Abhd14b, Abhd2, Abi1, Acox2, Adprs, Akr1a1, Akr1c14, Alas2, Alb, Alcam, Ang, Anxa1, Apcs, Apoa1, Apoa2, Apoa5, Apoc1, Arap1, Asgr2, Asic3, Atp5f1c,
Atp5mc1, Atp5mc3, Atp6v0b, Avpr1a, Azgp1, Baat, Babam2, Bet1, C18h18orf32, C1qc, C4bpb, C9, Ca3, Cavin3, Ccdc126, Cd74, Cfi, Chmp5, Churc1, Cisd1, Cmpk1, Copa, Cope, Cops4, Copz1,
Cox14, Cpn1, Csrp1, Cstb, Ctdsp1, Ctsf, Cul3, Cxcl1, Cxcl12, Cyp1a2, Cyp2c6, Cyp2e1, Cyp2f4, Cyp4f6, Cyp7a1, Ddc, Dgat2, Dio1, Dmgdh, Dnajc15, Dnpep, Dpys, Dram2, Dus1l, Ebp,
Echs1, Eef1b2, Eif3g, Erlin1, Exosc4, F5, Fads1, Fads2, Fahd2a, Fbxw5, Fcna, Fetub, Fkbp11, Flna, Ftcd, Fth1, Furin, G0s2, G6pc1, Gabarap, Gamt, Gbe1, Gc, Glul, Gne,
Gucy1b2, Gusb, Hacd2, Hal, Hao2, Hp, Hrg, Hsd17b2, HSD3B, Hsd3b7, Hspa5, Hspa8, Iah1, Ibsp, Igfbp3, Irak1, Isca2, Itih3, Itih4, Itm2c, Lage3, Lamtor4, Laptm4b, Lhpp, Lman1,
LOC120101643, LOC366772, Lrp1, Ltap1, Manf, Map2k5, Mgat3, Mgst1, Mpc1, Mpnd, Mpp1, Mrpl16, Mrpl41, Mrps23, Mrps24, Mrps7, Msrb1, Mtarc1, Mvd, Mvk, Myh9, Napa, Naxd, Naxe, Ndufb8,
Nfe2l2, Nit1, Nit2, Nme3, Npc2, Nptxr, Nrep, Nsdhl, Osgin1, Ostf1, P4hb, Pah, Papss2, Pdia5, Pecr, Pfdn1, Pfdn5, Phb2, Pigr, Pitpnb, Pklr, Plac8, Plbd2, Plcg1, Plpp3,
Pmvk, Pon1, Prg2, Prodh2, Prph, Psma5, Psmb7, Psmc2, Pts, Qprt, Rarres2, Rbis, Rbp1, Rcbtb2, Rcl1, RGD1561181, RGD1565157, Rida, Rmnd5a, Rnaset2, Rpl10a, Rps10, Rps15, Rps17, RT1-Da,
S100a16, S100a4, S100a9, Sc5d, Sdhb, Selenop, Selenow, Serf2, Serpina11, Serpina3c, Serpina3m, Serpind1, Serping1, Sert1, Sf3b2, Shmt2, Slc10a1, Slc22a1, Slc22a18, Slc38a3, Slco2b1, Slpi, Smpd1, Snw1, Srd5a1,
Ssna1, Ssr2, Stac3, Stap2, Sult2a1, Sypl1, Tacr1, Tcp1, Tln1, Tln2, Tm4sf4, Tmed10, Tmed7, Tmem147, Tmem176a, Tmem254, Tmem256, Tmpo, Tpcn1, Tst, Tyrobp, Ube2z, Ubl4a, Ugp2, Upb1,
Urod, Use1, Uso1, Uxt, Vkorc1, Vps25, Vtn, Wbp2, Wfdc2, Yipf1, Yrdc, Zfand6

Gene set: Methyl Salicylate-444 mg/kg in Corn Oil-Rat-Liver-5d
